Organism: Homo sapiens
Source: Enrichr library RNAseq Automatic GEO Signatures Human
Set type: genes differentially expressed between conditions of a GEO RNA-seq study

Up-regulated or higher (250):
HK2, SOX4, ENC1, VNN1, C5orf24, AKIRIN1, GGT5, GALNT10, UBASH3B, DEPP1, TCIM, SLC7A11, STK26, KYNU, CD9, AKR1B10, SLC38A2, INSIG2, ETV5, ELK3, CD109, SH3RF1, CPED1, C5orf15, MTHFD2,
SSR3, B3GNT3, CCL20, TTC39B, DENR, PRELID3B, SLCO4A1, NOS3, TNS4, SH3BGRL2, CDKN2B, FMO5, LGALS8, ADAM19, FBXO33, ZDHHC5, OAS1, MARCHF8, TESC, SQOR, NMD3, PNMA1, CP, ETV4, RRM2,
FUCA2, COLGALT2, PLD1, AREG, TOMM34, DUSP3, PALLD, NEK3, TNFRSF21, MATN3, CBX6, ITPR3, MIA2, SLC6A14, GLS, PSMD2, NT5E, B4GALNT1, TXNRD1, AKAP12, KLF13, GRB10, CXCL8, SAT1, MIXL1,
PLSCR1, EIF2S1, BZW2, ITPRIP, STX3, ANTXR2, KITLG, XPOT, LAMTOR5, CACNA2D4, MCL1, MOGS, EPB41L2, FASTKD5, ARG2, MAFF, CAMKK2, VASP, ITGA3, TMEM41A, CEACAM1, ATP6V1D, GCKR, DNAJC9, CD2AP,
TGM2, TSPAN1, SLC38A1, NES, CAPN2, FST, DAB2, ANP32E, CLDN2, TERF2IP, LRP10, UGT2B7, SLC1A5, ARSB, DUSP6, NIPA2, SLC39A14, UXS1, ZNF664, RAPGEF5, APOM, STK10, GLRX, CCDC117, CLDN12,
ASPH, PFKP, ADGRG6, ARPP19, CEMIP, BZW1, ATP2B1, TRIB1, SPOCK2, SPRY4, GPD1, UGT2B10, TGFBR3, KCNJ10, TFPI, ITPRIPL2, TGFA, PHC2, IGFBP1, ACTN1, LYZ, DCBLD2, CTDSPL, CPSF2, CILK1,
ICAM1, MYO15B, EGR1, CSGALNACT2, DCAF8, PTPRN2, PNP, NGRN, MYADM, SHC1, LRRC8A, B3GNT2, SRPK1, MYOF, MGAT5, GPAT3, ENDOD1, GPT2, NT5DC3, SPP1, CDR2, EPHA2, MGME1, F2R, STK40,
IGF2BP1, MMP15, HNRNPUL2, LYVE1, MESD, PAFAH2, ERRFI1, FAM20B, ABAT, GCNT3, RABEP1, GDE1, CTDSP2, CCDC6, YAP1, GOT1, MT2A, MYO1A, SERPINA3, DNAJC11, MT1G, SORBS1, TOP1, BRI3BP, SLC20A1,
DCTN5, LPAR6, ARF3, MLLT6, CAP1, LEPROTL1, IDS, PTGES3, HDLBP, CNNM1, PDLIM5, YWHAZ, IER3, RBMS2, OSTF1, MKRN1, TEP1, TMEM87B, NPTN, MT1E, VCAN, SLC2A1, TPD52, DCBLD1, CAVIN1,
CSNK1A1, NR0B2, HNRNPF, STAM, JAG1, PRKCA, ZNF114, SLC17A5, HMGN4, SRF, HKDC1, LUZP1, RAB3B, GPRC5A, F2RL1, EIF2AK1, MAFG, SPCS3, FGFR1, DUSP5, NCEH1, ESAM, FRMD5, IFNAR1, TNFRSF10B

Down-regulated or lower (250):
NDST1, ACSM3, HSD17B2, NID1, OLFML3, NEURL2, AIG1, KANK4, ALDH1L1, ACSM2A, ETNK2, TRIM50, CERS2, RGN, MFSD2B, CYB5A, EPHB4, TMEM97, ADAMTSL2, ALDH8A1, PDE4C, NUPR1, SSC4D, APOA1, BMF,
SLC2A3, C1S, MMAB, HR, TMEM86B, CPB2, RND2, HDAC6, ADAM11, GSTM2, ARPC5, AC240274.1, C14orf93, TLE1, NIPSNAP1, PIP4P1, SCARB1, FADS2, ALPL, COL18A1, FYB2, BACE1, DDIT4, CCDC34, ERP27,
STMN3, PRR15, CYP19A1, GDF7, NPTXR, ANGPTL8, FBXW2, FRAT1, COL16A1, LDLRAD4, AS3MT, F11, SLC7A7, SULF2, TYSND1, MREG, ANXA9, HSDL2, WNT11, ENO3, GPAM, DDC, MMP11, SLC25A20, ALB,
HGD, GSTA2, CLSTN3, LITAF, PPL, SLC12A4, SESN1, TTC39C, GDPD5, TSPAN33, ERBB2, PRKACA, TGFBI, DBH, FAM3B, PHYH, SREBF2, SIAH2, MEX3D, MVK, GSTA1, PALM, CXXC5, RAB11FIP4, GALT,
ABCC6, CETN2, RBP4, C1orf115, ALDH1A1, FKBP1B, GSN, LSS, SLC1A2, APOC3, APOC1, NADK2, QPRT, ADH1B, INHBE, HAMP, SAA4, CRAT, DTX4, ADH6, ACAD11, MSMO1, C1QTNF6, SLC29A4, SLC20A2,
FRAT2, TMPRSS6, APOA5, STAR, TMEM14A, FOXQ1, FGFR3, ZNF563, TF, RHOBTB1, PEBP1, TFR2, BTG2, SLC13A5, CYP4F12, APLP1, SLC2A14, GALNT2, GM2A, DGAT2, SULT2A1, IQCK, CEBPA, SLC23A1, KLHDC7A,
SLC22A23, ACTA2, ACSM2B, ADGRG1, ORM1, NEU1, DUSP9, ACAT2, CAT, KLHDC2, ADH4, FBXO25, SLC25A42, SLC2A4RG, RTN4RL2, WFIKKN1, ALAD, DHRS4, HPX, ERG28, TMT1A, LBX2, BTBD2, SORCS2, MTARC1,
GNAI2, SERPINF2, AKR1C2, AFM, MFF, PIK3IP1, PDZK1, PCSK9, SERPINC1, ATOH8, KANK2, LLGL2, XPNPEP2, ELFN1, AP1M2, JUN, MIR1915HG, ID3, MAL2, IGF2, TMEM37, EFNA1, RAB40B, ITGB2, SERPIND1,
MKNK2, MVD, CADM1, ALDOC, TMPRSS9, CEACAM19, SUGCT, GSTA4, LHPP, FBXO17, ORM2, PDLIM1, SPIRE2, TRIM73, ATP2B2, CRY2, GGH, CES1, PRAP1, C1R, SEMA6B, APOH, UCP2, ACSS2, CH507-152C13.3,
SERPINA7, WBP1, CYFIP2, DNMT3B, KNG1, MAOB, TSPYL2, RHBG, LDLRAD1, F7, ZNF517, FBXL21P, RARRES2, TCEA3, SLC47A1, ABCC6P1, ZNF747, CYGB, LEAP2, SDC2, UNC13D, BORCS6, OPN3, PCOLCE, ANXA4

Gene set: Igf2Bp1 Druggable Super-Enhancer E2F-Driven GSE146802 1
Study: GSE146802
